Organism: Homo sapiens
Source: Enrichr library LINCS L1000 Chem Pert
Set type: genes differentially expressed after treatment with a drug or compound
Resource: https://clue.io/

Up-regulated or higher (48):
AOC1, ASNS, ASS1, CBS, CDK5RAP3, CDKN1B, CHAC1, CHI3L1, CRYAB, CTH, DDIT3, DDX17, DNAJB1, ECHDC2, EFEMP1, GARS1, GPNMB, HERPUD1, HMOX1, HSPA1A, HSPA2, HSPA6, HSPH1, IFI6, IGHM,
IGKC, IGKV1-5, IGL, JCHAIN, MEIS2, NEAT1, NMRK1, NUPR1, PDZD2, PIR, RBP1, RHOBTB3, RIMS3, SMARCA2, SNX11, TMEM47, TPBG, TPD52L1, TSC22D3, TWIST1, WARS1, WSB1, XPOT

Down-regulated or lower (139):
ADAMTS1 ADRB2 AMIGO2 AREG ARHGAP29 ASPH AXL BMP2 BPI BTG2 C1orf116 CAMP CCL20 CCL4 CCN1 CCN2 CCND1 CCND2 CCNE2 CD24 CDC25A CDCA4 CEACAM1 CEACAM6 CEACAM8
CEMIP2 CH25H CHIC2 CHST15 CLDN4 COL4A1 COL4A2 CRIP1 CTSZ CXCL1 CXCL2 CXCL3 CXCL8 DCLK1 DDX3Y DEFA4 DLC1 DUSP4 DUSP5 DUSP6 EGR3 EIF1AY ELK3 EMP1 ENC1
EPCAM EREG ESR1 ETS2 F2RL1 F5 FNDC3B FOSL1 FST G0S2 GLIPR1 GNAS GRPEL1 HAS2 HBEGF HDGFL3 HHEX HMGA2 HS3ST1 ICAM1 IER2 IER3 IL1A IL1B IL6
INHBA JAG1 JUN KCNJ15 KDM6B KRT19 KRT5 KRT6B KRT7 LAMC2 LIF LTF MAFF MALL MAP7 MBP MICAL2 MIR22HG MMP8 MMP9 MYC NRG1 NRIP1 NUP98 PDGFA
PHLDA1 PHLDA2 PI3 PLAU PLAUR PLEKHF2 PPIF PRKCD PTGS2 PTX3 RFTN1 RHOH RRS1 S100A12 SDC4 SELENOP SERPINB2 SLC20A1 SMAD7 SMURF2 SOX4 SOX9 SPHK1 SPRR1A STC1
STX1A TACSTD2 TFPI2 THBD THBS1 TIPARP TM4SF1 TNC TNFAIP3 TNFRSF12A TSPAN4 UAP1 WEE1 ZFP36

Set: LJP006 HME1 3H-canertinib-10
